Genes Up-Regulated In HD Grade 3 Markers In Human Frontal Lobe (HG-U133B) GSE3790
Homo sapiens, Enrichr library HDSigDB Human 2021

Study: GSE3790
Set type: gene signatures collected for Huntington's disease research
Resource: https://www.hdinhd.org/

Genes (11):
CALHM6, CP, DTX3L, GALNT16, HS3ST3B1, ITPRIPL2, PKIA, RAB12, RNF144B, SLC14A1, TDRD9
